Gene list: A549 ZM 447439 10NM 24H
Species: Homo sapiens
Database: Enrichr library Sciplex Drug Perturbation Signatures 2025
Set type: genes differentially expressed after treatment with a drug or compound
Resource: https://jaspar.elixir.no/

Up-regulated or higher (498):
AARS1, ABI2, ABTB2, ACACA, ACLY, ACSL3, ACTG1, ACTR2, ACTR3, ADAM17, ADD3, AFG2A, AFTPH, AHCTF1, AHCYL2, AK1, AKR1B1, AKR1B10, AKR1C1, AKR1C2, AKR1C3, ALDH3A1, ANGEL1, ANKRD13C, ANXA1,
ANXA5, AOPEP, APOOL, APPBP2, ARHGAP11B, ARHGAP12, ARHGAP18, ARHGAP42, ASCC2, ASCC3, ASPH, ATAD2, ATE1, ATF6, ATG4B, ATP1B3, ATP5F1B, ATP5F1E, ATP6V0D1, ATP6V0E1, ATXN2L, ATXN7, ATXN7L1, B4GALT5, BAG3,
BCL7A, BLVRB, BRI3BP, BRIP1, BRMS1L, BSG, BTF3L4, C1QBP, CA8, CACNA2D1, CAPN1, CCAR1, CCDC14, CCDC150, CCNI, CCT2, CCT5, CD151, CD81, CDC27, CDC37, CDK13, CDK5RAP2, CDPF1, CELF1,
CENPF, CEP350, CEP78, CEP89, CFH, CHAF1A, CHCHD3, CKAP4, CLCN7, CLIC1, CLIP1, CLIP2, CLPTM1, CLTC, CNIH1, CNOT1, CNOT4, COL5A2, COLGALT1, CORO1B, COX4I1, CPSF2, CSE1L, CSNK1G3, CUEDC1,
CUX1, CWC27, CYB561, CYP24A1, DBN1, DCAF6, DDX23, DDX46, DEK, DENND5B, DGKH, DIAPH1, DLG1, DMWD, DNA2, DNAJA1, DNAJC5, DNM1L, DOCK10, DOCK5, DSTN, DUSP16, DZANK1, EFNA5, EFTUD2,
EIF3I, EIF4E, EIF4G3, ELOVL6, EMC10, ENO1, EPN1, EPN2, ERC2, ERCC6, ERCC8, EXT1, EZH2, FADS2, FAM120B, FANCD2, FANCI, FAR1, FARS2, FBXL5, FLNA, FLNB, FRMD5, FTL, G6PC3,
GAPDH, GCNT2, GLS2, GMNN, GNAQ, GNE, GPC1, GPC6, GPRC5A, GPS2, GPX2, GRAMD1A, GRAMD1B, GTF2F1, GTF2H1, GTSE1, GXYLT1, H2AZ1, HACD3, HADHA, HCFC1, HEATR1, HECW1, HEXA, HGD,
HIF1A, HJURP, HMOX1, HNRNPK, HSP90AA1, HSPA5, HUWE1, IGSF11, INTS7, INTS9, IQGAP2, IRS2, ISG20L2, ITGA6, ITGB1BP1, ITSN1, JUP, KATNBL1, KCTD1, KDELR2, KIF13A, KIF14, KIF18A, KIF1B, KIF20B,
KIF23, KIF4A, KIFC3, KLF13, KLF5, KLHDC10, KLHL18, KPNA4, KPNB1, KRT18, KRT19, KRT8, KRT81, KTN1, KYAT1, LARS2, LCOR, LDAH, LDHA, LIMD1, LIN52, LMAN2, LRIG1, LRPPRC, LUC7L,
LYN, MACROH2A1, MAP3K14, MAP3K20, MAP7, MARK2, MBNL1, MBOAT7, MBTD1, MCM6, MDH1, MFSD12, MIS18BP1, MKI67, MMS22L, MORC4, MPHOSPH9, MPP3, MRPL12, MRPL40, MRPL42, MRPS18B, MRTFA, MSH2, MTA3,
MTCL2, MUSK, MYDGF, MYEOV, MYH9, MYO6, MYOF, NAA25, NACA, NARS2, NBAS, NCAPD2, NCOA1, NCOA3, NDE1, NDRG3, NEBL, NEIL3, NEK9, NFE2L2, NFIB, NMT1, NOTCH3, NOVA1, NRDC,
NRIP1, NSD2, NSMCE4A, NUCB1, NUDT19, NUFIP2, NUP133, NUP153, NUP205, NUP98, OGA, OPN3, ORC3, OSBPL3, OSGIN2, OTUD7B, PACS1, PAFAH1B3, PAPOLA, PBK, PBX3, PCDHB16, PCLAF, PDE4D, PDLIM5,
PDSS1, PDXK, PEMT, PEPD, PEX26, PHACTR2, PHC3, PIAS1, PICALM, PIP5K1A, PKM, PKN2, PKP4, PLEC, PLEKHA6, PNPT1, POFUT3, POLR2L, POTEF, POU2F1, PPFIBP2, PPP2R5E, PPT1, PRDX1, PRELID2,
PRKCE, PROC, PRP4K, PRRC2C, PSMC4, PSMD1, PSMD11, PSMD14, PTBP1, PTGES2, PTGR1, PTPN12, PTPRG, QSOX1, RAB10, RAB27A, RAB33B, RABL3, RARB, RARS1, RBBP5, RBBP7, RBM15, RCCD1, RDX,
RERE, RETREG3, REXO4, RFC3, RFX2, RHBDD2, RHBDD3, RHOQ, RNASEH1, RND1, RNF13, RNF216, RNFT2, RPL14, RPL36, RPL37A, RPL5, RPLP1, RPS20, RPS21, RSL24D1, RSRC2, RTF2, RUVBL2, RYK,
S100A10, S100A4, SAE1, SCARB2, SCD, SCMH1, SEMA3C, SEPTIN11, SEPTIN7, SEPTIN9, SERBP1, SERPINE1, SETD7, SETX, SFI1, SFPQ, SGPP1, SH3PXD2A, SHROOM3, SIK3, SIPA1L3, SLC1A5, SLC20A2, SLC35F3, SLC39A6,
SLC3A2, SLC4A2, SLC4A7, SLC7A11, SLC7A7, SLCO3A1, SLF2, SLTM, SMC3, SNRPA, SNX5, SOCS4, SOCS6, SOS2, SPIDR, SPINT2, SPRED2, SPTBN1, SRBD1, SRPK2, SRRM1, SRRM2, SSH2, SSR1, STIM1,
STT3B, SURF4, SWAP70, SYT1, TAC4, TACC1, TAGLN2, TBC1D14, TBC1D32, TBC1D4, TDRD3, TFF1, TGFB1, TGFBRAP1, TGOLN2, TJP3, TKT, TLN1, TMEM120B, TMEM143, TMEM181, TMTC3, TNFRSF10A, TNPO1, TNRC6A,
TOB1, TOM1L2, TOP2A, TPI1, TPM3, TPM4, TRIM5, TRNT1, TRPC1, TTC19, TTF2, TUBA1B, TUBB, TXN2, UBA52, UBA6, UBE3D, UBE4B, UBL4A, UCHL1, UGDH, UPF2, URI1, USP34, VCAN,
VCP, VCPIP1, VEZF1, VPS72, WDHD1, WDR43, WDR62, WWP1, XPO1, XPO6, XPR1, YWHAB, ZC3H13, ZC3H3, ZFAND3, ZFP36L2, ZFR, ZMYND8, ZNF274, ZNF638, ZNFX1, ZNHIT1, ZSCAN5A

Down-regulated or lower (499):
EBF1, ASPM, UBTF, SPPL2A, WAC, PLS1, TPT1, UNC13B, SBF2, RABGAP1L, LMF1, ZNF148, TNFRSF10B, FOSL1, H1-10, ATXN1, ATP8B1, PRPF6, WDR12, MPZ, HIBCH, TUT7, POLG2, NSRP1, CPT1A,
CLASP2, CNTN1, KNOP1, PAPSS2, MGRN1, DAPK1, TMPRSS4, SLC38A1, RTTN, ZMIZ1, MACROD2, P3H2, JMJD1C, DIPK1A, SEZ6L2, GBE1, RRBP1, MLPH, SMG6, TMC7, EIF4E2, CHD9, RBMS1, ARHGEF28, KMT2C,
PPFIBP1, MAP4, LRIF1, MFHAS1, PRPF8, PRKRIP1, IPO9, CRIM1, DNMT3A, PRICKLE2, PLEKHA5, TFPI, TJP1, MAML2, ZNF644, RPL23A, INO80, WDR70, PITPNA, MAP3K21, ITFG1, RPS8, CNTNAP3, PLEKHA1, NQO1,
BICC1, PTGES3, KSR1, SMURF2, CSGALNACT1, NIPBL, FGB, LAMP1, TAOK3, SLC39A11, ARHGEF11, WNK1, IREB2, RPS3, RAI14, ZC3H7A, PDK4, SCAMP2, CMIP, RB1CC1, RBBP6, SRGAP1, RPL4, MCU, FRMD3,
TMEM65, NT5C3A, AHNAK, HP1BP3, DCAF7, LRRFIP2, PRKCA, TANC2, CSNK2A2, P3H4, TBC1D8, PDE10A, DPP8, CTSB, SMC5, ABTB3, SEC13, NCOR1, SPRED1, ADCY9, AKT3, COMMD1, VMP1, CPPED1, FCGBP,
ASAP1, THSD4, MED13, UBASH3B, RAP1GAP2, MAST4, PCNX2, PDE8A, MPRIP, SMOX, NDUFS4, YAP1, EPS8, GPR135, NCOA7, SLC25A2, COL4A5, LIMCH1, RC3H1, MLH3, GDI2, DCDC2, HERPUD2, ARID1B, DMXL1,
MYADM, TMC5, EZR, GLIS3, PSEN1, TPM1, ANTXR1, BMPR1B, RPS17, RPS18, MESD, DSCAM, MMAB, FRS2, FILIP1, SPPL3, SUCLG2, KIF5B, JAK1, PPP1R13B, FAF2, ARSD, BAMBI, USP36, MTDH,
ZNF280D, UBE2R2, TNRC6B, CCDC12, AGAP1, ZBTB20, YIPF6, ARHGAP26, ZCCHC7, GABRB3, NRG1, STK38, FTO, RANBP17, LITAF, SMARCC1, PAPPA, ATRX, KIF3B, RPLP0, ANAPC5, MVP, ZNF518A, TBC1D5, TCF12,
PLCB4, MRPS34, STK24, TRIM24, MAP3K2, YBX3, LARGE1, TRIO, FAM107B, FMNL2, FNBP1, MUC5AC, ZRANB3, CEACAM1, LPP, CSTPP1, ANKRD11, EXOC6, COBL, ERMP1, BIRC6, ANKRD30A, ELF2, BNIP3L, ROCK2,
RBM6, DIAPH2, MAPK8IP3, MIA2, SERPINA2, IMMP2L, HIP1, DCAKD, RAB1A, RPS14, NCOA2, RRM1, MAP1B, STX8, RNF19A, ARRB1, ABHD2, UBC, BBX, PTEN, RHPN2, RPS5, PLCB1, CERS6, ANXA13,
TRAPPC9, RBFOX2, RRP12, TMTC2, SIK2, LHFPL2, PTPRS, AP2A2, TM4SF1, LRMDA, PCED1B, RPS16, EML4, TANC1, MYO1D, KLHL24, HDGF, BTG1, CDC42BPB, USP3, CACNA1D, TTC28, RBM47, NR1D2, HIBADH,
ANP32A, TP53, PCMTD1, DCAF10, PLD3, RORA, HGSNAT, PARD3, EHBP1, ANKRD17, SLC12A2, TENT2, KLHL5, RPL13A, GATAD2A, GALNT10, HDAC8, RPN1, CDC42SE2, ATG5, CNTNAP3B, SNRNP200, TMSB10, RGS17, DENND1A,
WIPF1, TSPAN4, VWA8, PARVA, AP1S3, TRA2A, PHF21A, ZNF609, ABCC1, LCLAT1, PM20D1, DDX54, KYNU, DSCAML1, FOCAD, ANKIB1, CD63, FGG, GPATCH8, CORO2A, ANK3, OPA3, MDM2, BAIAP2L1, MPG,
LRP8, DKK1, KDM3B, TSG101, SEC23B, EIF3M, FSTL4, RBM10, KANSL1, CST1, VPS13C, TASOR2, SESTD1, SMC4, CP, SLC22A23, HIPK2, CHD7, R3HDM2, PDXDC1, SREK1, ATP11A, NBEA, AGPAT5, THSD7A,
RNF213, SEC63, RBMX, AGO3, EPC1, PHLPP1, WIPI1, BRAF, HDGFL3, WDFY3, MYO1E, CENPP, RPS7, CCDC57, MAPK1IP1L, AHI1, GRB2, ZKSCAN1, TUG1, EP300, FBXL20, DNAH14, TP53I3, N4BP2L2, TOP1,
FCHSD2, H2AZ2, GPCPD1, TRIM33, KDELR1, DNAAF9, RBM26, AP3B1, BCL2L1, RPRD2, MUC5B, PHIP, RBM39, CHPT1, SF3B1, MDN1, CALD1, CA12, SMIM44, RPL15, KIF3C, PUS7, MED13L, RPL6, PLAUR,
PPHLN1, MSI2, SHANK2, ECH1, PCNX1, TSPAN14, PTBP2, ABCC3, TMEM117, OSBPL9, TBK1, PTK2, PRKD2, ZNF292, SNF8, REEP5, VRK2, LLGL2, GALM, SRFBP1, COA1, CLU, MTUS1, GNPDA1, TMOD3,
PTPRJ, EP400, YWHAZ, RPS19, ABCC4, GPHN, ABLIM1, TP63, XPO5, ENSA, TUT4, DOCK4, SQSTM1, ST6GAL2, CAMK2D, LPGAT1, CYP20A1, GFPT1, PON3, HSPD1, POLR2B, DMXL2, NFAT5, SND1, LUC7L3,
PDE1C, MICU1, SEPTIN6, DYM, RBPMS, COP1, MAML3, DHX32, CCDC88A, SELENOI, UBE3C, NINL, FAM222B, PMEPA1, DDX50, GCC2, TCP11L1, BCAS3, TRPC4AP, RASAL2, MAP4K3, MFSD6, PRR12, RPL18, GSR,
BCLAF3, CARNMT1, CTTN, NCKAP1, MYO19, LMNA, ELMO1, DNAJC22, LARP4, CATSPERB, ALCAM, CYB5B, GOLGA4, USP9X, NHSL1, ZBTB35, AKAP9, ACBD3, SYT17, UTRN, NR2C1, CRLF3, PRKCSH, PDE7A
